Organism: Homo sapiens
Source: Enrichr library Proteomics Drug Atlas 2023
Set type: proteins whose abundance changes after treatment with a compound
Resource: https://www.nature.com/articles/s41587-022-01539-0

Up-regulated or higher (149):
- ANKRD36 (ankyrin repeat domain 36)
- PEF1 (penta-EF-hand domain containing 1)
- DSE (dermatan sulfate epimerase)
- SAT2 (spermidine/spermine N1-acetyltransferase family member 2)
- SCNN1A (sodium channel epithelial 1 subunit alpha)
- ACOX1 (acyl-CoA oxidase 1)
- ATF6B (activating transcription factor 6 beta)
- SRPX (sushi repeat containing protein X-linked)
- STC2 (stanniocalcin 2)
- CYBA (cytochrome b-245 alpha chain)
- ANKRD46 (ankyrin repeat domain 46)
- PITX2 (paired like homeodomain 2)
- SBSN (suprabasin)
- HSBP1 (heat shock factor binding protein 1)
- THAP11 (THAP domain containing 11)
- ZNF496 (zinc finger protein 496)
- CUX2 (cut like homeobox 2)
- ZNF337 (zinc finger protein 337)
- MSLN (mesothelin)
- MCOLN1 (mucolipin TRP cation channel 1)
- ALAS1 (5'-aminolevulinate synthase 1)
- TMEM64 (transmembrane protein 64)
- BOK (BCL2 family apoptosis regulator BOK)
- ACSM3 (acyl-CoA synthetase medium chain family member 3)
- SMARCD3 (SWI/SNF related BAF chromatin remodeling complex subunit D3)
- CDON (cell adhesion associated, oncogene regulated)
- LDLR (low density lipoprotein receptor)
- TFPI (tissue factor pathway inhibitor)
- PANK3 (pantothenate kinase 3)
- F13A1 (coagulation factor XIII A chain)
- TTBK2 (tau tubulin kinase 2)
- PSMB9 (proteasome 20S subunit beta 9)
- PLEKHN1 (pleckstrin homology domain containing N1)
- SREBF2 (sterol regulatory element binding transcription factor 2)
- TRIB3 (tribbles pseudokinase 3)
- RPGR (retinitis pigmentosa GTPase regulator)
- SUCO (SUN domain containing ossification factor)
- SKA1 (spindle and kinetochore associated complex subunit 1)
- PGBD1 (piggyBac transposable element derived 1)
- COQ4 (coenzyme Q4)
- ABHD4 (abhydrolase domain containing 4, N-acyl phospholipase B)
- ACTBL2 (actin beta like 2)
- RASSF7 (Ras association domain family member 7)
- ANKRD16 (ankyrin repeat domain 16)
- ZNF142 (zinc finger protein 142)
- COX10 (cytochrome c oxidase assembly factor heme A:farnesyltransferase COX10)
- CNOT8 (CCR4-NOT transcription complex subunit 8)
- GPR161 (G protein-coupled receptor 161)
- HPCAL4 (hippocalcin like 4)
- BDNF (brain derived neurotrophic factor)
- BORA (BORA aurora kinase A activator)
- AZGP1 (alpha-2-glycoprotein 1, zinc-binding)
- ADAMTS14 (ADAM metallopeptidase with thrombospondin type 1 motif 14)
- SMG9 (SMG9 nonsense mediated mRNA decay factor)
- GAPDH (glyceraldehyde-3-phosphate dehydrogenase)
- KPTN (kaptin, actin binding protein)
- SMIM26 (small integral membrane protein 26)
- EVI5L (ecotropic viral integration site 5 like)
- ADCK1 (aarF domain containing kinase 1)
- PPP1R13B (protein phosphatase 1 regulatory subunit 13B)
- MEST (mesoderm specific transcript)
- SUPT7L (SPT7 like, STAGA complex subunit gamma)
- DEAF1 (DEAF1 transcription factor)
- ASTE1 (asteroid structure-specific endonuclease 1)
- STARD7 (StAR related lipid transfer domain containing 7)
- CYP24A1 (cytochrome P450 family 24 subfamily A member 1)
- ANAPC16 (anaphase promoting complex subunit 16)
- AP4S1 (adaptor related protein complex 4 subunit sigma 1)
- EFCAB14 (EF-hand calcium binding domain 14)
- WDR24 (WD repeat domain 24)
- NR1D2 (nuclear receptor subfamily 1 group D member 2)
- SYN2 (synapsin II)
- PWWP2B (PWWP domain containing 2B)
- EPHB3 (EPH receptor B3)
- LSM5 (LSM5 homolog, U6 small nuclear RNA and mRNA degradation associated)
- CHPF (chondroitin polymerizing factor)
- BCORL1 (BCL6 corepressor like 1)
- ANKRD12 (ankyrin repeat domain 12)
- SREBF1 (sterol regulatory element binding transcription factor 1)
- ZNF799 (zinc finger protein 799)
- SERAC1 (serine active site containing 1)
- FBXL15 (F-box and leucine rich repeat protein 15)
- SLC25A44 (solute carrier family 25 member 44)
- ZMIZ1 (zinc finger MIZ-type containing 1)
- OMA1 (OMA1 zinc metallopeptidase)
- LTBP4 (latent transforming growth factor beta binding protein 4)
- EVL (Enah/Vasp-like)
- PPP1R3D (protein phosphatase 1 regulatory subunit 3D)
- G2E3 (G2/M-phase specific E3 ubiquitin protein ligase)
- COMMD5 (COMM domain containing 5)
- ACSL4 (acyl-CoA synthetase long chain family member 4)
- ZNF160 (zinc finger protein 160)
- ZNF280B (zinc finger protein 280B)
- ZFHX4 (zinc finger homeobox 4)
- MAGEE1 (MAGE family member E1)
- UST (uronyl 2-sulfotransferase)
- PDE3B (phosphodiesterase 3B)
- ZNF316 (zinc finger protein 316)
- PHYH (phytanoyl-CoA 2-hydroxylase)
- LAMA1 (laminin subunit alpha 1)
- SUPT3H (SPT3 homolog, SAGA and STAGA complex component)
- PRELID3B (PRELI domain containing 3B)
- DST (dystonin)
- HIPK1 (homeodomain interacting protein kinase 1)
- ZNF446 (zinc finger protein 446)
- FAM135A (family with sequence similarity 135 member A)
- SCD (stearoyl-CoA desaturase)
- AZIN1 (antizyme inhibitor 1)
- CBX7 (chromobox 7)
- NRM (nurim)
- NTHL1 (nth like DNA glycosylase 1)
- TM7SF2 (transmembrane 7 superfamily member 2)
- KDM4C (lysine demethylase 4C)
- MYH2 (myosin heavy chain 2)
- PRR36 (proline rich 36)
- ITFG2 (integrin alpha FG-GAP repeat containing 2)
- ZFP36 (ZFP36 zinc finger CCCH-type)
- UNC13C (unc-13 homolog C)
- UBE2E2 (ubiquitin conjugating enzyme E2 E2)
- ARL6IP6 (ARF like GTPase 6 interacting protein 6)
- NCKAP5L (NCK associated protein 5 like)
- KIAA0586 (KIAA0586)
- ABCA3 (ATP binding cassette subfamily A member 3)
- TIMM8B (translocase of inner mitochondrial membrane 8 homolog B)
- CHTF8 (chromosome transmission fidelity factor 8)
- SEZ6L2 (seizure related 6 homolog like 2)
- RAB30 (RAB30, member RAS oncogene family)
- ZCCHC24 (zinc finger CCHC-type containing 24)
- TCEA2 (transcription elongation factor A2)
- DCLK2 (doublecortin like kinase 2)
- ADPRHL1 (ADP-ribosylhydrolase like 1)
- SPEG (striated muscle enriched protein kinase)
- KCTD20 (potassium channel tetramerization domain containing 20)
- E2F8 (E2F transcription factor 8)
- TSPAN33 (tetraspanin 33)
- RNF26 (ring finger protein 26)
- RSL24D1 (ribosomal L24 domain containing 1)
- PRELID1 (PRELI domain containing 1)
- FGFR1OP2 (FGFR1 oncogene partner 2)
- KLHL15 (kelch like family member 15)
- TECR (trans-2,3-enoyl-CoA reductase)
- FAR1 (fatty acyl-CoA reductase 1)
- CEP44 (centrosomal protein 44)
- TMEM120A (transmembrane protein 120A)
- FAM20C (FAM20C golgi associated secretory pathway kinase)
- ATP9B (ATPase phospholipid transporting 9B)
- ARL5A (ARF like GTPase 5A)
- PDE9A (phosphodiesterase 9A)
- UHMK1 (U2AF homology motif kinase 1)

Down-regulated or lower (148):
AAMDC, ABHD17B, ACVR1B, AGRN, ANKH, AP5S1, APBA3, ARAP2, ARHGEF3, ARRDC1, ARSK, BID, BRF2, C1QTNF3, CALM2, CBY1, CCDC43, CCDC47, CCNDBP1, CELSR2, CELSR3, CHST3, CLCN5, CLGN, CLTA,
COBL, COMMD7, COX5B, CRABP2, CRLF1, DHRS3, DIPK1A, DNAJB14, DNAJC14, DOHH, DPY19L1, DPY19L4, EMC7, ENC1, ENTPD4, EPDR1, EPM2AIP1, ERO1B, FADS1, FAM241A, FAT4, GALNT14, GALNT5, GLT8D1, GRAMD1A,
GXYLT1, H1-0, HM13, HMGCR, IFIH1, IFITM3, INVS, ITGB5, ITPRIP, LAMA3, LAPTM4A, LPCAT2, LRPAP1, MARCHF6, MARK4, MDK, MED10, MFN1, MICOS10, MINDY2, MKS1, MRC2, MYL3, NAA38, NACC2,
NEIL1, NF1, NFKBIE, NOMO1, NPDC1, NR4A2, NT5DC3, NXT2, OASL, PAQR7, PCMTD2, PIGO, PIK3CD, PISD, PLIN2, PLOD2, PLPP6, PNPLA2, POLQ, POLR2I, PRF1, PUM1, RABGGTB, RAD51D, RAPGEF5,
RDH10, RETREG2, RFX2, RGP1, RHOQ, RNF115, RNF139, SH3RF2, SIDT2, SIVA1, SLC25A46, SLC27A1, SLC35A4, SLC38A5, SNED1, STK17A, STYK1, SULF2, SYT17, TACSTD2, TADA2B, TMBIM6, TMEM219, TMEM59, TMX2,
TNNC2, TOR2A, TOR3A, TP73, TRHDE, TRIM7, TRMO, TSPAN15, TTPA, TUB, UBE2J2, UBXN2B, UQCRQ, USP20, WASHC3, WIPI2, YIPF1, ZBTB39, ZDHHC18, ZFP62, ZNF436, ZNF646, ZNF669

Gene set: GW4064
